Gene Expression Analysis Adenomas GSE72820 1
Homo sapiens, Enrichr library RNAseq Automatic GEO Signatures Human

Study: GSE72820
Set type: genes differentially expressed between conditions of a GEO RNA-seq study

Up-regulated or higher (250):
ABCB11, ABCG2, ADAMTS1, ADCY5, ADH1B, AKAP12, AL513122.1, ALPI, ALPK2, AMOTL1, ANXA6, APBB1, AREG, ARHGAP30, ARHGEF25, ARL14, ASB2, ASPG, ATP8B2, B3GALT1, BCHE, CA7, CALHM2, CAP2, CAPN13,
CARD11, CASQ2, CBX6, CCDC69, CCL21, CD1D, CD22, CD37, CD40, CD52, CEACAM3, CELF3, CHGA, CHODL, CHRDL1, CHRNA3, CHST10, CHST5, CLDN8, CLMP, CNN1, CNTN1, COL2A1, COL8A2, CORO1A,
CP, CRACD, CST7, CYP4F25P, DAAM2, DDR2, DNAJB5, DNALI1, DOK3, DPEP2, DUSP5, EDN3, EHD2, ELAPOR2, EML1, EREG, FAHD2P1, FAM107A, FAM20C, FBLN2, FBLN5, FBXO32, FCMR, FCRLA, FER1L6,
FGFR1, FGR, FMN2, FRMD4B, GALNT18, GAS7, GCG, GFI1B, GIMAP1-GIMAP5, GLDN, GLI3, GNAO1, GNAZ, GREM1, GREM2, GUCA2B, HOXD1, HPSE, HSPB6, IFNLR1, IGF2, IL34, INSL5, IRAG1, ITGA5,
ITGAM, JPH2, KCNK3, KCNMA1, KCNMB1, KIAA0408, KIF5A, L1CAM, LAMA1, LATS2, LCN10, LGALS2, LGSN, LHFPL4, LMOD1, LRRN2, LSP1, LYVE1, MAB21L2, MAP3K14, MAP6, MATK, MICAL2, MPP2, MROH3P,
MSRB3, MT1H, MTF1, NACAD, NCCRP1, NCF1B, NFKB2, NIBAN1, NOC2LP1, NPTX2, NPTXR, NRROS, NTN1, NXN, OTOP2, PACSIN1, PALM, PDE2A, PDGFA, PDLIM3, PDZD4, PGM5, PIK3AP1, PLA2G2D, PLAC9,
PLAUR, PLEKHO1, PLXNA4, PPP1R16B, PRDM16, PRELP, PRKG2, PRODH, PRPH, PSMD10P2, PTGIS, PTGS1, PYY, RAB37, RAB7B, RASGEF1A, RASSF2, RBM24, RBPMS2, RDX, RELB, RELN, RFTN1, RGMA, RGS19,
RGS2, RIMKLA, RNF103-CHMP3, RNF150, RNF152, RP11-314N13.10, RP11-467J12.4, RP11-77K12.5, RP3-407E4.3, RSPO2, S1PR3, SALL2, SASH3, SCG2, SCGB2A1, SCGN, SCN4B, SCNN1B, SCNN1G, SH2B3, SH2D3C, SHISAL1, SIRPA, SLC25A48, SLC2A6,
SLC30A10, SLC43A3, SLC49A3, SLC6A19, SMIM2, SMIM5, SORBS1, SORCS1, SOX10, SPEG, SPIB, SPOCK1, SSC5D, STYK1, SYNC, SYNDIG1, SYNE3, SYNGR1, SYNPO2, SYT5, TBC1D22B, TBC1D9, TCEAL3, THRB, TIPE3,
TM4SF20, TMEM100, TMEM200A, TMEM217, TMEM72, TMIGD1, TMOD1, TNS1, TNXB, TOX2, TRIM40, TRPM6, TSPAN18, TTLL6, TUBB6, USP2, VIT, WAS, WBP1LP2, WIPF3, ZCCHC24, ZNF165, ZNF536, ZNF80, ZNF823

Down-regulated or lower (250):
AASDHPPT, ACP6, AGK, ALDH6A1, ALG1L1P, AMZ2, ARL5A, ARMC10, ART3, ATG4C, ATOH8, AZGP1, B4GALT6, BBS1, BBS10, BBS2, BDH2, BIVM, BPHL, BRME1, BTF3L4, BUB3, C2CD4A, C2orf15, CABP4,
CAMKMT, CARD14, CARNMT1, CBX8, CCDC170, CCNO, CD46, CELSR3, CEMIP, CETN3, CFAP263, CFAP68, CFAP97, CHADL, CKAP2, CLDN1, CLDN2, COQ8A, COX18, CRB2, CRIPTO, CRLS1, CRYM, CTSV, CYP39A1,
DACH1, DCAF17, DEPTOR, DGAT2, DNAAF11, DNAJC19, DPEP1, DPY19L4, DTD2, DUS4L, ECM1, EDAR, ENC1, ENPP5, ERGIC2, ETAA1, ETV4, FAM3B, FANCF, FANCL, FBP2, FBXO22, FBXO4, FGGY, FHIT,
FKTN, FOXQ1, FREM2, FSD1L, FUT8, GASK1B, GCNT1, GDPD1, GJC2, GLMN, GLYATL1, GNPDA2, GPAM, GPSM2, GRIN2B, GRIN2D, GRM8, GRPEL2, GSPT2, GTF3C3, GTPBP10, HBB, HILPDA, HLTF, HMGA2,
HOXB6, HOXB8, HS2ST1, IFT22, IFT38, IGFBP2, IL20RA, IMMP2L, INTS13, IRF2BP2, KIAA1549, KLHL23, KLHL3, KLK10, KLK11, KRR1, LANCL1, LDLRAD4, LETMD1, LIN9, LINC03124, LRP11, LRRC58, LRRCC1, MANBA,
MANEA, MBLAC2, MBTPS2, METTL15, METTL27, MRAP2, MSL3B, MTERF2, NFE2L3, NFYB, NHLRC3, NOA1, NUP42, OMA1, ORC5, OSBPL3, PALB2, PALD1, PAQR6, PCDHB14, PCMTD2, PCYOX1, PDCD7, PDIK1L, PDX1,
PEX3, PIGK, PITX2, PLA2G12A, PLEKHG4, POC1B, POC1B-GALNT4, PODNL1, PPAN-P2RY11, PPIL3, PRMT3, PROX1, PSAT1, PTGER2, PTRH1, PXYLP1, QPCTL, RBM43, RCCD1, RCN2, RIOX2, RMND1, RNF144B, RNF186, RP1-152L7.5,
RP11-949J7.8, RPE, RPRD1A, RTL10, RTN4RL1, RUNX1, RXYLT1, SAXO5, SEC16B, SGCB, SH3TC2, SH3YL1, SHROOM4, SLC11A2, SLC39A10, SLC39A6, SLITRK6, SMIM30, SNTB1, SOSTDC1, SOX4, SOX9, SPATA18, SPATA6, SPIN3,
SPIN4, SPRY1, SYBU, TATDN1, TBC1D16, TBX3, TCAIM, TESMIN, TFAP4, THNSL1, TMA16, TMEM106B, TMEM17, TMEM209, TMEM229B, TMEM243, TMEM260, TMEM42, TMEM68, TMTC4, TP73, TPD52L1, TRIB3, TRIQK, TRIT1,
TRMT5, TRUB1, TSEN15, TSPAN12, TTC8, TTPA, ULBP1, UQCC6, VWA2, WDR72, WDR89, ZBTB41, ZFAND1, ZNF185, ZNF260, ZNF277, ZNF311, ZNF33B, ZNF354A, ZNF738, ZNF766, ZNF770, ZNF786, ZNRF3, ZP3
